Organism: Homo sapiens
Source: Enrichr library L1000 Kinase and GPCR Perturbations
Set type: genes differentially expressed after knockdown, knockout, mutation or overexpression of the named gene
Resource: https://clue.io/

Up-regulated or higher (300):
GNG12, MCM3AP, PRKAG2, SLC6A11, DCTN4, PTTG1IP, PSENEN, VASH1, NALF1, APAF1, KRT75, DDX5, GTF3C1, SNRPF, PCDHA5, UPK2, CRTC1, NRSN2, GRIK5, GEMIN2, SLC39A9, GJA3, NKX3-2, PDE6A, CAV3,
GPC1, NUDT18, WDR11, PMPCB, CINP, PDX1, ACTR1A, BMP1, ELAVL1, ZNF839, ARHGAP1, CEACAM4, FER1L4, GRPEL1, ZNF287, EBP, RPL23, AKT2, VWA1, RFX1, RBP3, NAA40, TK2, CCNP, RIN3,
RFX2, IBA57, GRIA3, SYT12, CLASRP, DAB1, PBOV1, CRACDL, TSPAN31, ZC3H13, MS4A5, IL16, UPF1, DECR2, NUDCD3, CYP46A1, IGHG1, ACVRL1, EFHC2, KIAA0509, FLJ20712, NUAK1, ERO1B, FZD9, UBE2B,
ZSCAN16, PKD1L1-AS1, PTPN2, HIF1A, ASCL3, COX16, MICAL2, CDC42BPA, FAM222B, MCF2L-AS1, MCOLN1, FDXR, FNDC4, KLHL12, SMAD2, LOC100505870, ABCC8, TLR2, NEUROD6, HTT, BLM, STRN4, CAMK2A, LOC100131298, RGS20,
BTK, B4GALT1, NMI, ERCC4, FGF21, YIPF2, CHKA, NPM1, SPIDR, PLA2R1, DENND2A, LCN2, TMEM74B, NXPH4, CCZ1, AKAP10, FYN, BICDL1, CTNNB1, CD1A, BTAF1, GIMAP4, FIG4, UBA6, FKBP4,
OGA, TUB, ALDH3A2, IL12RB1, MAP3K10, STX8, IDS, NCS1, NEU3, RPS8, TRBV10-2, NPY1R, ADGRB3, POU6F2, LIMK2, LOC220077, ERMAP, LHX6, RIOK3, PRSS22, CYP2D6, PREP, RSU1, FAM215A, SCN10A,
MRTFA, INSL6, DRP2, DDX42, LSM4, KANSL3, PDZD2, KCNA4, SPAG16, WNT4, PRDM12, GABRB1, PMFBP1, RAPGEF1, GFUS, PTPRN2, GTF2H2B, COX15, KIR2DS4, ATP8B3, DCAF7, WWOX, OR3A1, RAB5A, ZNRF4,
CIITA, NECTIN1, NEK9, SYNPO2L, ST7, DNAH3, BDKRB1, RASGRF1, FCGR1BP, DIPK2B, CSH1, BRSK2, COQ10B, AJAP1, GAST, GPLD1, RPL26L1, DLGAP1, KRT85, F9, ICOSLG, THG1L, PSME3, CST2, MAPK8IP1,
CORO1B, CEP41, OR2H2, CHRNA2, SORBS3, LAGE3, OSBPL7, ALDH7A1, PIGB, VWA7, DPP6, HRC, ACTG1, TAC3, DUS2, MYLK3, PPP1R37, ELP6, GPR75, ERCC6L, RBBP7, COL9A2, ARHGAP26, FAM90A1, ASMTL-AS1,
GFER, TAOK2, MTNR1A, PITX3, MTHFR, SIGLEC8, B3GALT1, AQP6, SLC66A2, TIPRL, MAT2B, ZNF587, INTS3, SRR, PDHB, SPINT2, MIP, DDX28, NTM, SLC22A7, TRIM16, SPMAP2, AARSD1, TNNI3, FSTL4,
LOC100507164, OPA1, PAPSS2, NCBP1, MEX3C, MAML1, ADAM28, IDH1, CZIB, SQOR, GOLGA1, NLGN3, ZNF747, ATP1A2, PGAM2, LDLR, MAPKAP1, IFNB1, CHAT, WNT3, BAIAP2L2, NPVF, RAB8B, PSME3IP1, PHEX,
MTTP, RBFOX1, CSF1, HNRNPK, CACNB1, FUT9, RANBP17, RAX, C11orf21, TMEM11, CD1C, GGCX, MLLT1, OR1D2, KLHL35, ZNF613, SNRPD1, B9D1, CYP2A7P1, MCF2, AZGP1, CACNA1E, APOM, ZMAT5, MED23

Down-regulated or lower (300):
ADAMTS6, ADGRE5, AHDC1, AKAP9, AMBRA1, ANGPT1, ANKRD40, ANP32A-IT1, AOC2, ARAP2, ARHGEF11, ARMC9, ASB8, ASL, ATF7IP, AZGP1P1, AZI2, B3GALT5, BMS1, BRD7P3, BYSL, C14orf93, CAPN11, CASP4, CAT,
CBL, CCDC134, CCDC25, CCDC86, CCDC93, CCL7, CCR6, CD27, CD44, CDC25A, CEMIP2, CHAF1A, CHD8, CHRNB3, CIAPIN1, CISD1, CLDN16, CLIP4, CNGA1, CNTN6, COA1, COIL, COL19A1, CPS1, CROCCP2,
CRYGA, CUEDC1, CUL3, CXADR, CYTH1, DDR1-DT, DEDD, DENND4B, DIXDC1, DNAJC12, DNAJC9, DNASE1, DNM1, DNMT1, DNTT, DR1, DSCC1, EDNRB, EEF1A1, ELOVL1, ELOVL5, EMILIN1, EMP1, EPHA5, EPO,
ESPL1, EZH1, F2RL3, FAM149A, FAM186A, FASTKD2, FBXO42, FGF3, FLJ42627, FMO6P, FNBP4, FOXC2, FUBP1, GAB1, GATA3, GBA1LP, GDF15, GEMIN8, GHSR, GLRA1, GMEB1, GNE, GNRH1, GP5, GP6,
GPC5, GRAP2, GRHPR, GRM3, GRM4, GSC2, GTF2F2, GUCA1B, GYPA, GYPB, H2BC3, HADHB, HERC4, HOXC4, HSPB6, ICAM1, IFI35, IFNA2, IL24, IL33R, ITGA5, ITSN2, JAK3, KCNH1, KIAA1661,
KIF5A, KIT, KRT19P2, KRT38, KRT84, KRTAP5-9, LARP4, LINC00328, LINC00652, LINC01565, LMAN1L, LOC100128640, LRRC8E, LUC7L, MAPKAPK5-AS1, MASP1, MBTD1, MCM10, METTL1, METTL3, MIR600HG, MKRN7P, MLANA, MRE11, MROH9,
MRTO4, MTERF4, MYOM1, MZB1, N4BP3, NACA2, NAGA, NAGLU, NDUFAF5, NIN, NME1, NOL6, NPRL3, NPY2R, NR2C2, NSMCE4A, NUDT1, NUDT7, OIP5, OPRD1, OR2J2, OR52A1, OR7E24, ORC5, OS9,
OTOR, OTUD7B, OXA1L, P3H1, PA2G4, PAPOLG, PCSK2, PDE6H, PGRMC2, PIAS1, PIBF1, PIGF, PIK3CB, PIP4K2C, POU2F3, POU6F1, PPFIA4, PPM1D, PPP2R5A, PPT1, PRMT8, PRPS1L1, PRSS21, PRUNE2, PSMA7,
PSMD11, RAD54B, RAG2, RANGAP1, RBM15, REL, RNF126P1, RNF19A, RNFT2, RPAP3, RPIA, RPL22, RPL23A, RPL32, RPL41, RPS18, RPS20, RPS4Y1, RRAGB, RUFY3, SAFB, SCAMP3, SCLY, SERGEF, SHBG,
SLC18A1, SLC1A5, SLC23A2, SLC25A42, SLC26A10P, SLC34A2, SLC39A1, SLC4A2, SMIM2, SNTB2, SPANXC, SPATA1, ST8SIA2, ST8SIA4, ST8SIA5, STAG3L1, STEEP1, STX2, SYCP1, TAF9, TAS2R9, TASP1, TEAD3, TEX41, THNSL1,
TIMELESS, TIMM8A, TJAP1, TLL1, TMEM238L, TMEM50A, TMEM80, TNK2, TOP3A, TOP3B, TP53AIP1, TPD52, TPTE, TRAV8-3, TRGV5, TRIB1, TRIB3, TUBD1, TYRO3, UBAP2, UBFD1, UBL4A, UBR2, UBXN4, USH1C,
USH2A, USP39, USP49, UTP18, VENTXP1, VPS13D, VPS16, WAC, WDR59, WSB1, YEATS2, YEATS4, ZAP70, ZCCHC10, ZNF174, ZNF257, ZNF3, ZNF322P1, ZNF408, ZNF41, ZNF506, ZNF557, ZNF562, ZNF702P, ZNF813

Gene list: MCHR2 knockdown 96h HEPG2
